Gene set: Ostarine
Species: Homo sapiens
Database: Enrichr library LINCS L1000 Chem Pert Consensus Sigs
Set type: genes differentially expressed after treatment with a drug or compound
Resource: https://maayanlab.cloud/sigcom-lincs/#/Download

Up-regulated or higher (243):
GPX3, CAPZA2, PAPSS2, UPP1, TMEM14B, FUT1, ANXA1, RGS3, CAV2, SCGB2A1, CHST15, TPM4, MME, TAGLN, MPZL2, GUK1, LDHA, ID3, HIGD1A, TEK, SCNN1A, PNO1, ID1, PRELP, POLE2,
CLDN10, LITAF, LSP1, NVL, DUSP11, KRT14, CTNND1, RPL26L1, ADGRE5, LYPLA1, CD40, OSBPL3, PSMA1, PRDX4, ATF3, MMP9, COPS4, MNAT1, EXOSC5, TEX30, PRKAR2B, CLEC7A, PSMA4, CYTIP, MYLK,
MAGEA6, CAV1, PNP, NOTCH1, RPA3, SLC47A1, SGPP1, C1QB, CRYAB, RFTN1, PTPRC, NDUFB6, ADSL, CHAC1, TPI1, CGRRF1, LPAR6, GALNT6, FXYD5, STK10, NUDT9, EXT1, CD14, BHMT2, KRT6A,
EVI2A, GAPDH, SGCB, SH3BGRL3, GEMIN6, CXCL10, HPRT1, ASPN, CD320, LRRC15, MAL, GAS2, RGCC, MLF1, FST, RARRES2, G0S2, POLE3, ANXA3, LUM, IGLL1, MRPL13, ANKRD46, PPP1R14B, EDN1,
TGFB1, COMP, ICAM2, TEAD4, SGCE, EIF4EBP1, RAB38, MCUR1, KRT23, ST6GALNAC2, CCL2, COL4A3, ALDOA, GPRC5A, PLS3, SNRPG, AOC1, JCHAIN, SDC1, ENG, CDH19, HTRA1, POLR2L, ELOC, FDX1,
IFRD2, GTF2E1, TFRC, DEGS1, MLLT11, LEFTY1, GCH1, CD48, PODXL, REEP5, BGN, CLEC2B, HEBP2, CP, PRPF4, CXCL9, NME1, RBX1, ACP5, DOCK4, MRPL34, KRT13, UCP2, MECOM, MRPS28,
CXCL14, GCA, CYCS, CCN1, CFH, TXNDC9, HUS1, GMFG, S100P, LY96, TRAPPC4, TSPAN4, MGLL, CTSC, PAK1IP1, MET, UCHL3, RFK, S100A2, UGP2, SLC39A8, COX17, PECR, SPRY4, ITGB1BP1,
GNA15, LPL, TXN, MSR1, TIMM10, NPTX2, PDCD10, PEX2, BHMT, CD9, STEAP1, CNIH4, ARMCX2, MRPL15, PTGES, MPHOSPH6, ADGRF5, CLIC5, KRT5, MAGEA3, MUC16, CSTA, ENOPH1, WWC2, MREG,
AASDHPPT, SST, AQP3, COPS5, SLPI, IL1RAP, COMMD8, VCAM1, IFNAR1, ACOT9, MMP10, SAMSN1, EEF1E1, MAGEA12, LYZ, GTF3A, SNX10, MAT2B, GEMIN2, VAMP8, CYP4B1, LSM6, TAGLN2, THBS2, PTS,
TSPAN12, MCUB, SNRPB, IDO1, VAMP5, C1QA, S100A8, GGH, THBS1, DOK5, PDGFRA, UPK1B, CCN2, FABP5, TMEM45A, FRZB, ADI1, ARHGDIB

Down-regulated or lower (245):
ABAT, ACADVL, ACSL5, ADCY1, ADD3, AGT, AHCYL1, AKAP17A, AKR1B10, AKR1C1, AKR1C3, AKR7A2, ALDH1A1, AMACR, AMDHD2, ANKLE2, APLP2, APOD, AQP1, ARGLU1, ARHGAP17, ARL4A, ASXL2, ATP8B4, ATXN7,
AZGP1, AZU1, BATF, BAZ2B, BEX1, BIN1, BMP4, BTAF1, BTG1, CACNA1D, CAPN2, CCNB1, CCNL1, CCNL2, CDH17, CDK19, CDK5RAP3, CEP350, CFD, CHGB, CHMP6, CHPT1, CKB, CLU, COL4A5,
COL5A2, CPD, CREB3L2, CREBBP, CRYBG1, CST3, CTBP2, CUL4B, CXCL13, CYFIP1, DLG5, DNAJA3, DNMBP, DROSHA, DST, DYNC1LI2, E2F2, ECHDC2, EEIG1, EFNB2, EGR3, EIF4B, EIF4G1, ELANE, ENPP2,
ENTPD4, EPHB6, EXOC7, F13A1, FAXDC2, FKBP5, FUBP1, G6PD, GALNT12, GALNT7, GFPT2, GLA, GLG1, GLUL, GNA11, GOLGA8A, GRIA2, GSN, HDAC4, HDAC6, HECTD4, HEPH, HMGCS2, HPGD, IKZF1,
IL17RB, IRS2, ITPR1, JMJD1C, KBTBD11, KHDC4, KIF14, KIF5B, KMT5B, LETMD1, LGALS3, LONP2, LOX, LUC7L3, LYST, MAN2A1, MAP3K8, MAP7, MAPK13, MAST2, MBOAT7, MED13, METRN, MGP, MID1,
MRTFB, MTMR1, MTMR11, MXI1, MYB, MYOF, MYRF, NBPF10, NCAM1, NCOA1, NFIL3, NKTR, NOTCH2, NOTCH2NLA, NOVA1, NR3C1, OGA, OSR2, P4HB, P4HTM, PAN2, PAX5, PBXIP1, PCBP2, PCP4,
PDZK1IP1, PHIP, PHLPP1, PI4KA, PIAS1, PIK3C2B, PILRB, PMP22, PNISR, PNKP, POGZ, PPFIA1, PPP4R3A, PRKCA, PRKCB, PROM1, PRR15L, PRSS3, PURA, RALGPS1, RARRES1, RASA4, REG3A, RERE, RFX5,
RHOBTB3, RPA1, RPL10, RPS6KA5, RSRP1, SCAF4, SCPEP1, SELENBP1, SELENOP, SERPINA1, SERPINA3, SESN1, SETD5, SFRP1, SHC1, SIAH2, SLC16A1, SLC1A3, SLC24A3, SLC26A3, SLC30A1, SMARCC2, SNAP25, SOX11, SOX9,
SPATA20, SPINK1, SPOCK1, SPTBN1, SRC, STC2, SYT1, TARBP1, TBX3, TCF12, TCN1, TENT5A, TFF1, TFF3, TGFBI, TGFBR3, THOC2, TIAM1, TLE4, TLK2, TMPRSS2, TMT1A, TNIK, TPSAB1, TPSB2,
TRIO, TSPAN5, TUBB2A, TUG1, TULP4, TXNIP, UPF3A, USH1C, USP7, VPS13B, VPS13C, WEE1, ZBTB16, ZBTB18, ZBTB38, ZC3H11A, ZFP36L2, ZNF12, ZNF587, ZZEF1
